Perturbed factor: DNMT3B (DataSet_03_417)
Species: Homo sapiens
Database: KnockTF
Method: differential expression after knockdown or knockout of a transcription factor or cofactor; direction is not given

Most changed genes, in the source's order (500):
DNMT3B, CTSF, MEG3, BEST1, DNMT3L, CXCL5, KCNK12, DPPA5, CXCL1, NEFM, DPPA3, LHFPL4, COL9A1, CRLF1, MAGI2, ZEB2, CACNG7, PCSK9, ITGB3, MT1H, HORMAD1, ZNF208, PRPH, IQSEC2, TNFRSF9,
LOX, ATP1A3, NPTX2, BST2, TLE2, TLE6, RMST, HPDL, DND1, LEUTX, CSH1, ZFP3, MYH14, OLFM2, CCR3, CAMKV, FOXD3, SEMA6B, MATK, IGFBP5, HYAL4, LRRC4B, PTH1R, LRP1B, CNTN1,
KCNC3, APC2, CLEC1A, TRPM2, TNFRSF10B, CDK6, CBLN1, GPX2, CLEC4D, LAPTM5, TPRX1, NLRP4, ALPK3, NPY1R, NEFL, SP9, LNX1, FGF4, PPP1R1B, CLEC6A, GDF3, OC90, HOXC13, PCK2, APOC1,
OAS3, HUS1, CYP1A1, DAB1, RGS4, DLL3, ELAVL3, CBX8, TRIM43, QPCT, TRPM4, DLX4, GPC6, DTX1, OSTM1, KLF17, SHANK1, BAIAP3, NR5A1, EREG, KCNN1, MAMDC2, HAPLN1, TSTD1, ACTA2,
PDZD4, ITGAV, TRIM55, GABRA3, PITX2, DPF1, HHLA1, CTHRC1, ZC3HAV1L, ZNF280D, PYCR1, KHDC1L, ARRDC2, MXRA8, CSRP1, CNTFR, FRG2C, CDH13, KLHDC8A, EGFR, PCDHGC4, CORO1A, FLI1, EFNA2, SYCP2,
PRKG1, ASS1, NPW, RPL18AP3, ADAM9, NEFH, FBXL16, EVPL, STAC2, SLC38A3, F2RL2, PSORS1C2, RPL22L1, ST8SIA3, OTP, IRX4, FGFR4, KCNJ8, CHURC1, DLGAP3, SCARA5, PPP1R1A, GPC3, HOXA1, FBXL13,
MYCT1, WWC3, PTCH2, PARP10, UTF1, ZNF676, PPP2R2C, SEMA6C, CPLX1, PM20D2, UNC13A, RASD1, RGN, TMEM200A, SNORD50B, CD24, PRAMEF1, HLA-DOA, RYR3, DIRAS1, SLC2A12, C4orf51, IL6ST, ESAM, NT5E,
PRAMEF12, TRH, TMEM150C, PALM3, NLRP1, TNNT1, FBN3, ZNF600, ADCY1, SLC34A2, IP6K3, STEAP2, FLRT1, PAX5, CD3D, RYR1, PRAMEF14, PCSK1N, CDX1, MEIS3, COL8A1, CALCR, FOXH1, HAS2, SLC1A2,
NXPH4, TMEM132B, PPFIA3, COL7A1, SLC1A6, CSF1, ZNF578, TMEM59L, ECEL1, CA3, MDM2, ZNF98, UCN2, EN1, CD70, TRANK1, MBD3L2, WNK4, RFPL4A, NCKAP1L, MAPK4, PDGFRB, SYT2, SNCA, IFI27L2,
PPP3CA, TAPBP, LIX1L, NOX4, CHST9, LRRC4, SLC8A2, PNMA2, PRAP1, CDKN2B, SNORA64, NFIB, PRRT4, AICDA, BNC1, MTSS1, PCDH11X, DUSP23, ZNF204P, TERF1, HES6, ARL4D, SSTR2, CACNA1H, TNNI3,
EXOC3L2, NPTX1, ANGPTL2, VGLL1, RASGRP2, CXCL14, ATP2A3, NCBP2, COL4A2, C12orf57, IL34, UNC5B, HESX1, CSMD1, TRIM64, IL32, MYBL1, PRAMEF20, C2CD4C, DLK1, ANKIB1, NTM, FNDC1, MT1G, TWSG1,
SLC30A2, EBI3, SCNN1B, ARX, PNCK, ZNF518B, TNFRSF1B, CACNA1B, SGPP1, LRCH2, SLC17A9, GTPBP10, MIAT, SLC25A35, PRAMEF15, PMVK, NFKBIZ, C6orf141, B4GALNT3, MYPN, CHRNB2, ECM1, ZDHHC21, APOE, SRPX2,
ATP12A, C1orf94, RAPGEF3, BAIAP2L2, TMEM108, SYNGR3, ADAMTS16, ZNF662, NKX6-1, SGTB, TNFAIP3, RAI2, TMEM88, PGAP1, LRRC15, PARVG, BLOC1S1, NRN1L, PALM, GAS5, LONRF2, IGFBP7, SLC7A3, VENTX, RWDD2B,
SLC6A11, CA4, NRCAM, REEP3, PTPRZ1, KIF12, RFPL2, CELF4, TMEFF2, SNX22, SNHG9, CLDN12, ALX4, HAS3, RBFOX3, KCNAB3, B4GALNT1, NFIX, PRRG3, USH2A, SLITRK2, WT1, SAMD14, TRIM58, C1QL1,
GRIK3, SOCS2, STOM, PEAR1, ENG, PABPC5, LPP, SULT1C4, IL13RA2, BRSK2, ASAP2, FILIP1L, PPM1N, MPZ, TGM2, CEACAM1, IGSF1, ESRRB, THSD7A, EMILIN1, LTBP1, LYST, BACE1, COL5A1, NGEF,
PLEKHH3, TRIM43B, MSI2, HCN2, TIFA, S1PR1, TRAF1, ZFHX3, SCARF1, HEG1, S100A14, STAR, NGF, POU2F2, PLBD2, SPON2, TTLL6, SCML1, MMP9, SNHG8, CELF5, DRP2, DMBX1, FAM124A, SNHG5,
NMNAT2, UGT3A1, MMEL1, KEL, MAGEB2, PRAMEF2, ZSCAN10, GMPR, ALG10B, AIRE, HMCN1, CSPG4, COL5A2, PIK3CD, TMED7, ZNF727, SCNN1G, CHST2, SEZ6, CCNA1, RASSF5, HOXA13, HOXB1, NPAS1, ZEB1,
PCDHGA11, RBFOX1, KDR, FGF17, CASKIN1, SLC43A3, MAST1, PRKCG, CRYM, RPS27, DRAM1, TMEM132D, DUSP4, PAQR3, TRHDE, FLT1, SNHG12, IL13RA1, CNTNAP2, OLIG3, GALNT12, CYP4X1, CRIM1, C10orf95, CHD7,
NELL2, ELK3, ZNF22, CPXM2, ADAM15, B3GNT5, NXT2, MPZL2, NRGN, GSN, NMU, RFPL4B, ZNF717, MAN1A1, SETD6, AMPH, TMEM38A, TDRD1, CHRNB4, ALDOC, HECTD2, PKD1L1, AP3B2, ABCG2, MTHFD2L,
ATP1B2, MGAM, LSAMP, CHEK2, ERAP1, SVIL, COL12A1, PDLIM3, MPV17L, EFNA5, CBFA2T3, MYRIP, MAGEB1, ILDR2, CBX4, FABP7, SUN3, NPTXR, NFATC2, MT1L, LRRC37A3, ALCAM, RIMS4, ZNF483, ITPRIPL1
